Organism: Homo sapiens
Source: Enrichr library LINCS L1000 Chem Pert
Set type: genes differentially expressed after treatment with a drug or compound
Resource: https://clue.io/

Up-regulated or higher (119):
- KCTD5 (potassium channel tetramerization domain containing 5)
- PPP1R7 (protein phosphatase 1 regulatory subunit 7)
- AKR1B1 (aldo-keto reductase family 1 member B)
- HSPA13 (heat shock protein family A (Hsp70) member 13)
- CDC40 (cell division cycle 40)
- AP2S1 (adaptor related protein complex 2 subunit sigma 1)
- OSBPL7 (oxysterol binding protein like 7)
- ALDH7A1 (aldehyde dehydrogenase 7 family member A1)
- TAX1BP1 (Tax1 binding protein 1)
- ATXN10 (ataxin 10)
- ANKRA2 (ankyrin repeat family A member 2)
- ATP2B2 (ATPase plasma membrane Ca2+ transporting 2)
- CBLL1 (Cbl proto-oncogene like 1)
- CDC14B (cell division cycle 14B)
- LEPR (leptin receptor)
- IGF1R (insulin like growth factor 1 receptor)
- NUBP2 (NUBP iron-sulfur cluster assembly factor 2, cytosolic)
- CERS4 (ceramide synthase 4)
- APMAP (adipocyte plasma membrane associated protein)
- ITGA1 (integrin subunit alpha 1)
- KIF5C (kinesin family member 5C)
- RPA1 (replication protein A1)
- C5 (complement C5)
- WSB2 (WD repeat and SOCS box containing 2)
- INO80B (INO80 complex subunit B)
- LAMB4 (laminin subunit beta 4)
- KLHL9 (kelch like family member 9)
- ALG12 (ALG12 alpha-1,6-mannosyltransferase)
- ZNF443 (zinc finger protein 443)
- ITCH (itchy E3 ubiquitin protein ligase)
- KCNK7 (potassium two pore domain channel subfamily K member 7)
- TSKU (tsukushi, small leucine rich proteoglycan)
- PAIP1 (poly(A) binding protein interacting protein 1)
- PGGT1B (protein geranylgeranyltransferase type I subunit beta)
- OAT (ornithine aminotransferase)
- ADCY2 (adenylate cyclase 2)
- SNTB2 (syntrophin beta 2)
- RREB1 (ras responsive element binding protein 1)
- CLN8 (CLN8 transmembrane ER and ERGIC protein)
- KLHL22 (kelch like family member 22)
- HLA-DRA (major histocompatibility complex, class II, DR alpha)
- KCND3 (potassium voltage-gated channel subfamily D member 3)
- RFX1 (regulatory factor X1)
- BAIAP3 (BAI1 associated protein 3)
- GNL3L (G protein nucleolar 3 like)
- HNRNPAB (heterogeneous nuclear ribonucleoprotein A/B)
- SLC26A1 (solute carrier family 26 member 1)
- APOE (apolipoprotein E)
- CEP76 (centrosomal protein 76)
- CDK17 (cyclin dependent kinase 17)
- PARM1 (prostate androgen-regulated mucin-like protein 1)
- RAB11A (RAB11A, member RAS oncogene family)
- ITGA7 (integrin subunit alpha 7)
- DTNB (dystrobrevin beta)
- IMPG1 (interphotoreceptor matrix proteoglycan 1)
- SPICE1 (spindle and centriole associated protein 1)
- UBE2C (ubiquitin conjugating enzyme E2 C)
- OGT (O-linked N-acetylglucosamine (GlcNAc) transferase)
- ENDOU (endonuclease, poly(U) specific)
- CYP3A43 (cytochrome P450 family 3 subfamily A member 43)
- ABCA6 (ATP binding cassette subfamily A member 6)
- ATF1 (activating transcription factor 1)
- MTCL2 (microtubule crosslinking factor 2)
- ACAA2 (acetyl-CoA acyltransferase 2)
- CHMP1B (charged multivesicular body protein 1B)
- MSX1 (msh homeobox 1)
- EZH2 (enhancer of zeste 2 polycomb repressive complex 2 subunit)
- CDC14A (cell division cycle 14A)
- SOX11 (SRY-box transcription factor 11)
- LAMA2 (laminin subunit alpha 2)
- CPD (carboxypeptidase D)
- WNT7A (Wnt family member 7A)
- NPEPL1 (aminopeptidase like 1)
- NPR1 (natriuretic peptide receptor 1)
- NQO2 (N-ribosyldihydronicotinamide:quinone dehydrogenase 2)
- NRIP3 (nuclear receptor interacting protein 3)
- PTMA (prothymosin alpha)
- ITGA10 (integrin subunit alpha 10)
- TMEM230 (transmembrane protein 230)
- ENPP1 (ectonucleotide pyrophosphatase/phosphodiesterase 1)
- LPAL2 (lipoprotein(a) like 2 (pseudogene))
- PRPF18 (pre-mRNA processing factor 18)
- NFIB (nuclear factor I B)
- ABCA5 (ATP binding cassette subfamily A member 5)
- PKLR (pyruvate kinase L/R)
- ATXN2L (ataxin 2 like)
- LOC100508797
- ITM2B (integral membrane protein 2B)
- IL15 (interleukin 15)
- PPP1R14B (protein phosphatase 1 regulatory inhibitor subunit 14B)
- LIMCH1 (LIM and calponin homology domains 1)
- SH3BP5 (SH3 domain binding protein 5)
- HNRNPH3 (heterogeneous nuclear ribonucleoprotein H3)
- CYP2E1 (cytochrome P450 family 2 subfamily E member 1)
- HUS1 (HUS1 checkpoint clamp component)
- ADAMTS8 (ADAM metallopeptidase with thrombospondin type 1 motif 8)
- TMT1A (thiol methyltransferase 1A)
- ST6GAL1 (ST6 beta-galactoside alpha-2,6-sialyltransferase 1)
- BAIAP2 (BAR/IMD domain containing adaptor protein 2)
- DTNA (dystrobrevin alpha)
- WASHC3 (WASH complex subunit 3)
- OTOF (otoferlin)
- ALG8 (ALG8 alpha-1,3-glucosyltransferase)
- ANP32A (acidic nuclear phosphoprotein 32 family member A)
- EDA2R (ectodysplasin A2 receptor)
- PEA15 (proliferation and apoptosis adaptor protein 15)
- WASHC4 (WASH complex subunit 4)
- ZNF821 (zinc finger protein 821)
- DHRS7 (dehydrogenase/reductase 7)
- REEP4 (receptor accessory protein 4)
- LHCGR (luteinizing hormone/choriogonadotropin receptor)
- AMPH (amphiphysin)
- MLN (motilin)
- HDAC6 (histone deacetylase 6)
- TM4SF1 (transmembrane 4 L six family member 1)
- SIGLEC8 (sialic acid binding Ig like lectin 8)
- CDH3 (cadherin 3)
- JAK3 (Janus kinase 3)
- PLXNB2 (plexin B2)

Down-regulated or lower (37):
ADCY2 APRT ARHGEF17 ART3 CADM4 COPB2 COPS8 COQ8A DDX3X DENR DHRS2 DNAH3 DNAJB5 DPYD EDA ELOVL6 EML3 ERG GTF2E2 HDLBP HHEX HSD17B12 MAN2B1 MAPKAPK2 MCOLN1
NRCAM NUS1P3 PLSCR1 PSMA7 PSMC6 PTK2B RECK SPAG7 STX4 TERF2IP TES TP53BP1

Set: CPC001 HA1E 6H-vinblastine sulfate-10.0
